# PAK3 knockdown 96h PC3

Organism: Homo sapiens
Source: Enrichr library L1000 Kinase and GPCR Perturbations
Set type: genes differentially expressed after knockdown, knockout, mutation or overexpression of the named gene
Resource: https://clue.io/

Up-regulated or higher (300):
ABCC3, ABHD6, ABL1, ACAD8, ACKR2, ACTA2, ADAM30, ADAM3A, ADAMTS1, ADO, ADPRH, AFAP1, AGGF1, AIRE, AKAP5, ALDOAP2, ANGEL2, ANP32A-IT1, ANXA13, ANXA2P1, AP4E1, APBB2, APOC2, ARHGAP28, ARPIN,
ARTN, ASH1L, ATG5, AVPR1A, B3GALT1, B3GALT2, B3GALT5, BCO1, BET1L, BLNK, BMI1, BRF1, BRMS1, BTG2, BTN2A3P, BTRC, C3orf36, CALY, CASP2, CCDC144A, CCDC7, CCDC87, CCZ1B, CD160, CDCA4,
CDCA8, CDH9, CDK17, CEACAM21, CH25H, CHD5, CHRM5, CHRNB4, CLEC1A, CMKLR2, CNTN1, COMMD8, CPNE6, CTAGE11P, CTBP2, CYLC2, DAB1, DAGLA, DELEC1, DIAPH2-AS1, DLGAP2, DNAJB2, DNALI1, DNM2, DRC11,
DSCR4, DTX3, ECM1, EDA, EIF1, ELOA2, ENTREP2, EPB41L5, EXO5, FASLG, FBXO46, FBXW12, FCGR1A, FETUB, FGFR2, FHL5, FLJ11292, FLJ20712, FLJ21369, FLJ42627, FOXJ3, FRMD4B, FSHR, GABRA4, GAD2,
GARRE1, GDPD2, GLRA1, GNAT3, GON4L, GPATCH8, GPR137, GPR3, GPR63, GRIK3, GRM5, GRM7, GRPR, GUCA2B, H1-10, H2AC14, H2BC10, H2BC7, H3C12, H3C8, H4C4, HCRTR2, HIF3A, HNF4G, HNRNPA3P1,
HNRNPH1, HOXA5, HRC, HRK, HSBP1, HSF1, HTR7P1, IFNA14, IFNA5, IFNGR2, IGFBP5, IGKV1-5, IKBKB, IL37, IMPG1, IQCK, KCNJ4, KCNQ3, KCNV1, KDM6B, KDSR, KIF24, KIR2DL1, KIR2DL3, KIR2DL4,
KIR3DL1, KLHL18, KLHL4, KLRA1P, KNL1, KRIT1, KRTAP1-1, KRTAP1-3, KRTAP9-9, KSR1, LARP7, LINC01587, LOC100093698, LOC100130354, LOC100287387, LOC79999, LRRC31, MADCAM1, MAP2K5, MAPK9, MARF1, MBL1P, MBTD1, MCTP1, MED22,
MFAP3, MINDY1, MOK, MTMR1, MTRF1L, MUL1, MYRIP, NAG18, NAT8B, NOP14, NPBWR2, NPY6RP, NR5A1, NSUN7, NYX, OR10H2, OR11A1, OR1A2, OR2B2, OR2C1, OR2H2, OR2J2, OR2J3, OR2W1, OR3A3,
OR7C1, P2RY4, PATJ, PCDH11X, PCDHA6, PCDHA9, PCDHGA1, PCDHGB6, PDCD4, PDE12, PDE6A, PDZD7, PIK3CD, PLSCR2, POFUT2, PPP4R4, PRDM10, PRKCQ, PRPF4, PRR15L, PSG3, PTPN13, RAB9BP1, RALGPS2, RAPGEF1,
RBM41, RECK, RNF40, ROGDI, RPS2P45, SAYSD1, SCAMP5, SCN11A, SCUBE3, SEC14L5, SERBP1, SLC22A2, SLC7A8, SLC9A3, SMARCD3, SMG7-AS1, SMIM2, SOX12, SOX2, SPAM1, SPATA31F2P, SPOCK3, SUGP1, SWAP70, SYNJ1,
SYT13, TACR1, TACR3, TAF15, TAS2R3, TAS2R4, TAS2R7, TAS2R8, TECR, TEP1, TESK1, TEX15, THOC1, TIGD6, TJAP1, TMEM144, TMEM151B, TMEM158, TOX4, TPRKB, TRAF6, TRANK1, TRIM13, TRIM2, TRIM46,
TSPAN2, TTC22, TTTY2, TUT4, UBE2J1, UBR7, USH2A, USP10, USP49, VAMP1, VHL, WDR5B, WDR7, WFDC8, WNT1, WRNIP1, ZBTB20, ZC3H7B, ZNF264, ZNF355P, ZNF44, ZNF471, ZNF613, ZNF74, ZXDB

Down-regulated or lower (300):
PICK1, RPL23A, MAGEC2, MFN1, FOXL1, KYAT1, RPIA, GPR50, SCARA3, SLC25A40, IGF2R, TIAM1, ACAD10, HACD3, KDM4C, TRPM1, POU2F2, PDLIM4, ARMCX4, HEY1, PRAME, BLM, IMP4, SH3GL1, PRDM16,
PUF60, ARPP19, PCYT1A, CSPG4, TNS2, SNX17, RCAN3, SSB, PROS1, CCDC9, MYOG, MKRN1, CYTH3, MAP2K1, DLL3, CRTC1, NELFA, POLR1G, AZIN1, PADI1, RSAD1, CDK3, SPAST, GSTT4, NUP85,
ECD, CZIB, MAP3K6, LANCL1, SH2B1, BTBD3, TRIM10, TEDC2, STAB2, SLC41A3, MMP19, CRELD2, LHX5, AP5S1, GRM1, RBM14, RFC3, POLR2K, TTC13, ANKRD7, IFT88, PIAS2, GJB3, RNF126P1, ABHD5,
ZCWPW1, PKD1, HOXD9, PAK1, RRS1, CENPO, PIP4K2B, RPL23AP53, PPARA, SNRPD1, PLCG1, NXT2, PLEKHH3, SFI1, LOC145678, SNCB, PIAS1, ZNF408, TUBD1, CDC25B, SCAMP4, RFX2, DNAJC3, TNP1, PWP1,
SMC1A, TIMM8A, ABCE1, COL6A1, TRAV8-3, RNF10, TLE1, GPR45, GMNN, MAGEL2, PAICS, RHO, ERGIC3, KLHDC3, TRAPPC14, INSL6, SPTAN1, PRM2, NOS3, ITPK1, ZNF816, CALU, NPDC1, GFRA3, AKAP4,
FZD8, SETD3, UBE2D1, WWC2, PDCD1, SLC39A9, FGF17, KIR3DX1, GDNF, PLOD1, NR0B2, MTIF2, CRYGD, EGFL7, TFAP4, HAAO, FANCC, NAMPT, HSPA8, ALG3, WAS, PBRM1, PTPN6, NR5A2, PLA2G3,
ATXN7L1, SSNA1, TXNRD3, ZIC4, YBX2, SFMBT1, SMARCA4, TLK2, PHF2, CNOT9, NAA80, CERS4, PGAP3, ATF7IP2, MAK16, HSDL2, METTL18, KDM4D, TEAD4, VPS45, COPB2, AQP5, PSG11, TIMELESS, SOCS3,
PDHA1, CD40LG, CCNB2, PPP6R1, ERICH1, GFRA2, ZNF384, FTL, RPA1, PLCB2, KIF25, C1orf159, C5, DNAJB12, ARL4D, PSORS1C2, LRP4, ZMYND11, ZNF771, OPA1, CDC14B, NSUN3, ARAF, EPB41L4B, EEF1A1,
MAPK1IP1L, SUZ12P1, LYRM1, TMEM97, CST8, CHRNA2, TIMM44, GADD45G, MAGEA10, RUNX2, NOP16, PPP2R3C, DENND5A, CEP85, ADCK2, MARK2, RARA, LMTK2, GPX2, TYW1, A4GALT, SGSM3, CD96, ANKRD28, CYTH1,
PRUNE1, KEL, PTPN11, B4GALT4, AGFG2, AZGP1P1, IDI2-AS1, LHCGR, AGER, NQO2, CDK10, DKKL1, SPAG8, AMELY, CD300C, TRRAP, MYCBP, MIIP, ZFYVE16, MMP17, MTHFD1, DBR1, XPNPEP1, KRT85, ARFRP1,
HPSE2, FKBP6, CLK4, RERE, PLA2G6, POU3F4, FLRT1, MUC8, TGIF2, CDK5, PIK3C3, ARID4A, TTC27, PHF8, BCL2A1, SH3BGR, APEX1, ALCAM, RNF8, PLAC4, MYD88, TNFAIP1, NCAPH2, MCM3, SREBF2,
DENND2D, PTCD1, POLR2I, RPS27, MSH6, UBE3B, PIN1P1, FHL3, SRSF2, SIGMAR1, OCRL, RASA3, VSX1, LMBR1L, RAB11A, DCAF17, DNM1, CFAP410, LBR, ARSA, GPX3, ADAM22, GNPDA1, RPA3, STAG3L4
